Organism: Homo sapiens
Source: Harmonizome dataset NIBR DRUG-seq U2OS MoA Box Gene Expression Profiles
Set type: drug perturbation
Association: gene-drug perturbation associations by differential expression of gene following drug perturbation
Measurement: gene expression by RNA-seq

Increased expression (1):
PPDPF

Decreased expression (16):
- ZWINT (ZW10 interacting kinetochore protein)
- SMG7 (SMG7 nonsense mediated mRNA decay factor)
- EPB41L3 (erythrocyte membrane protein band 4.1 like 3)
- DHRS11 (dehydrogenase/reductase 11)
- ATP6AP1 (ATPase H+ transporting accessory protein 1)
- TPI1 (triosephosphate isomerase 1)
- ATL3 (atlastin GTPase 3)
- RPL32 (ribosomal protein L32)
- HAUS2 (HAUS augmin like complex subunit 2)
- DDX23 (DEAD-box helicase 23)
- PSORS1C1 (psoriasis susceptibility 1 candidate 1)
- BLVRA (biliverdin reductase A)
- CDK2 (cyclin dependent kinase 2)
- UBAC2 (UBA domain containing 2)
- PLXND1 (plexin D1)
- SERGEF (secretion regulating guanine nucleotide exchange factor)

Gene set: AD-51-BB90_0.01uM
Dose=0.01uM, Sulfisoxazole, Endothelin Receptor Antagonists targeting EDNRA (Novartis, 5344)
Link: https://pubchem.ncbi.nlm.nih.gov/compound/5344
